LJP008 HA1E 24H-MK-1775-10
Homo sapiens, Enrichr library LINCS L1000 Chem Pert

Set type: genes differentially expressed after treatment with a drug or compound
Resource: https://clue.io/

Up-regulated or higher (113):
PXMP2 AP3D1 PRSS21 MAGEA6 CD36 ZDHHC11 CYP4B1 SMIM7 H2BC10 CCL5 LAMA2 TBC1D31 DUSP22 CLGN AURKA CXCL3 TMT1A DYRK3 CXCR4 MICB NEB TPSAB1 IFRD1 YKT6 H2BC7
COX8A LYN BST2 FABP4 PIGB H2BC21 RNF6 ZMAT3 DDB2 ANPEP H2BC8 EGR1 H3C10 CES2 YBX3 TDO2 HBEGF CASP1 GAL IER5 SAC3D1 SHC1 MAGEA3 H1-2 GDF15
FSCN1 CD8A GADD45A STAT1 PRKAR2B FDXR POSTN GAS1 PSPH H2BC6 ALB CLEC2B TERF2IP CHERP MRPL9 H4C8 ROBO1 GNLY H2BC4 ORM1 H2AC6 TRIAP1 CXCL8 NELL2 IMPA1
APOBEC3G TOB1 KRT17 PCDH9 CD163 HBE1 GPM6B PLAC8 PTP4A1 HEXIM1 PAN2 FBLN1 MKNK2 ATF3 ID1 CYBRD1 NKG7 SUPV3L1 H2AC25 MALT1 SERP1 GALC BMI1 NPTX2 H2BC12
RPS27L CREG1 H2BC9 GCH1 CTR9 TESC H2BC5 SNAI2 WSB2 AZGP1 SESN1 H2BC12L CDKN1A

Down-regulated or lower (127):
SALL1 STAT6 TRAM2 SOX4 SPAG4 MACF1 MATN2 SH3BP4 SMAD3 HPCAL1 PITX2 S100A10 UCP2 TLE1 ADAMTS1 PRSS23 ESR1 LOC100272216 SERPINE1 SNX7 GATA6 CALD1 INSIG1 SHROOM2 WDR1
SDC4 ATP1B1 PLOD2 P4HA2 TLCD3A CD24 SLC26A2 CDH2 SCD BACE2 FLNB S100P CDK1 CADM1 MBNL1 PTK2 NOTCH2NLA WFDC2 SLC5A3 BHLHE41 SLC1A1 DPYSL3 BPHL IMPA2 IGFBP5
ENO1 NEDD9 DSP PAX8 DEPP1 ERG PENK ENO2 EPHA3 AOPEP HILPDA IL1R1 BNIP3L XPO7 SAMD4A IGHD FIS1 TUBB ENPP1 WNT5A HAPLN1 MMP7 AK4 IGFBP4 NR1H2
RAPGEF2 TJP2 DAPK1 RHOB SFRP1 NME4 MGP SEMA3C MBP CBR3 RGS5 LOC100505650 PGK1 BNIP3 ATP2B4 RETREG1 PKM TACSTD2 CCNE2 TGM2 LIPG TKT ID4 KLK6 COBLL1
WWTR1 MET ARID5B AKR1C1 CD58 SYBU TGFBR2 ALCAM CA12 S100A11 CCT5 VPS28 FAM30A NAV2 LTBP2 CYB5A CTSB TAGLN2 RBPMS HOXA10 LPCAT1 NREP SLC75A1 F2RL1 TARBP1
FRY ZHX2
